CPD001 MCF7 6H-alfuzosin hydrochloride-10.0
Homo sapiens, Enrichr library LINCS L1000 Chem Pert

Set type: genes differentially expressed after treatment with a drug or compound
Resource: https://clue.io/

Up-regulated or higher (17):
- PRY (PTPN13 like Y-linked)
- CUL9 (cullin 9)
- DSP (desmoplakin)
- CASP10 (caspase 10)
- LAMA5 (laminin subunit alpha 5)
- SNHG20 (small nucleolar RNA host gene 20)
- ITGB2 (integrin subunit beta 2)
- ATP6V0E1 (ATPase H+ transporting V0 subunit e1)
- KAT7 (lysine acetyltransferase 7)
- KCNQ1 (potassium voltage-gated channel subfamily Q member 1)
- ASMT (acetylserotonin O-methyltransferase)
- ARHGAP35 (Rho GTPase activating protein 35)
- KHDRBS3 (KH RNA binding domain containing, signal transduction associated 3)
- USP22 (ubiquitin specific peptidase 22)
- ELK4 (ETS transcription factor ELK4)
- KBTBD11 (kelch repeat and BTB domain containing 11)
- PSMB5 (proteasome 20S subunit beta 5)

Down-regulated or lower (46):
ADRB2, AFM, ANXA2P1, ANXA2P2, ARHGEF18, ARSD, ASB4, ATP9A, CASP2, CCDC33, CCDC40, CCL5, CD7, CISD1, CPOX, CRYGC, CSTF1, CTAGE1, DLG1, EHMT1, ESR1, ETF1, EYA2, FMO5, FUBP1,
GABRQ, ITGB3BP, JPT2, KCNH6, KRIT1, NRP1, P2RY2, PCMT1, RAB11B, RAI14, RTN3, SOCS2, TICAM1, TMCO1, ZNF132, ZNF586, ZNF783, ZNF79, ZNHIT2, ZNHIT3, ZNHIT6
